Gene set: Tox Transcriptionally Epigenetically Exhaustion GSE131871 1.1
Species: Mus musculus
Database: Enrichr library RNAseq Automatic GEO Signatures Mouse
Study: GSE131871
Set type: genes differentially expressed between conditions of a GEO RNA-seq study

Up-regulated or higher (250):
Phospho1, Map3k14, Nfkb2, Gpr153, Pear1, Ptch1, Gns, Adarb1, Klf3, Igfbp4, Phldb1, Adgrb2, Tmbim1, Fgfr1, H2-D1, Ghr, Git2, Gaa, Slc66a3, Snx33, Rdh10, Tap2, Hivep2, Trim25, Tapbpl,
Sgpl1, Fam217b, S1pr3, Efemp2, Sptan1, Pwwp3b, Pdpn, Ap2a2, Trim21, Aebp1, Itgb4, Klf10, Pdzd2, Cxxc5, Adamts2, Prr5, Papss1, Irgm2, Gga2, Dnm1, Tox, Nfat5, Stat1, Capn1, Plin4,
Man2b2, Cdh26, Svep1, Cpe, Sema3c, Ly6a, Ltbp2, Jade2, Cyb5b, Rasa3, Fndc3a, Arrb1, Lgals3bp, Lamb2, Dtx3l, Cp, Plec, Agt, Naga, Vdr, Rai14, Flnc, Arsa, Rbp1, Col6a3,
Npc2, Rgl1, Ephb2, Nfatc4, Fbxo10, Zcchc24, Sh3bp5, Mgp, Gbp2, Ube2h, Iqsec1, Ube2l6, Klf4, 9930111J21Rik2, Synpo, Oasl2, Ablim1, Ptpn21, Scara5, Aff3, Steap3, Vamp5, Kif26b, Klhl24, Med13l,
Tcf7l1, Plxna2, Zmiz1, Impact, Irgm1, Fam76a, Bhlhe40, Lbp, Xdh, Rassf2, Heg1, Rnf213, Klhdc8a, Mxra7, Col16a1, Nhsl1, Gas7, Sptbn1, Amotl2, Asic1, St3gal5, Colec12, Gpnmb, Gpsm1, Dennd2b,
B2m, Sorbs3, Cfap161, C1qtnf1, Mroh1, Mt1, Igtp, Nid1, Adam19, Vwa5a, Dcn, Pdgfra, Prrx2, Pmp22, Septin9, Stard5, Tpm1, Tgm2, Il11ra1, Slc6a6, Ppp1r3d, Tgfbr2, Hhat, Sertad4, Serpinb9b,
Igsf10, Sgms2, Thy1, Cd34, Fam43a, Stk10, Parp10, Fbln5, Tln2, Stat3, Adamts14, Fhip1a, Fig4, Psme2, Tnr, Erap1, Parp9, Rnf181, Psme1, Lama2, Dlc1, Ndst1, Ly6c1, Ptpn14, Bicc1,
Atxn1, Ryk, Parp12, Tapbp, Parp14, Sned1, Cavin1, Ahdc1, Tnrc18, Medag, Dusp1, Pappa2, Man1a, Acvr1b, Psmb10, Tns1, Glis1, Samd9l, Fndc3b, AIM1, Fgf7, Msln, Col11a1, Timp2, Eeig2,
Smad6, Rigi, Clmp, Ddr2, Foxf1, Rflnb, Marveld1, Col5a1, Nfix, Col5a3, Col8a1, Ece1, Trim47, Slc9a1, Ehbp1, Ptgis, Arhgap24, Rhou, Fnip2, Peak1, Eya1, Ifit1, Anxa8, Fmn1, Slit3,
Tlnrd1, Lrp1, Nectin2, Abr, Parva, Sh3d19, Irf1, Zfp652, Ank, Kctd15, Stat2, Cstb, Mt2, Met, 2310022B05Rik, Tacc2, Rin2, Nfatc1, St6gal1, Ahnak2, Xaf1, Cryab, Flcn, Cebpd, Timp3

Down-regulated or lower (250):
Mybbp1a, Uhrf1, Fgf10, Lmnb1, Rhob, Adamts5, Adamts1, Nhp2, Pkm, H2ax, Lox, Sox4, Msn, Slc7a5, Hipk2, Sms, Ivns1abp, Col5a2, Cyb5r1, Cited2, Foxg1, Cenpf, Tubb5, Stmn1, Efemp1, Erh,
Aebp2, Vegfa, Gm6166, Fth1, Zfp365, Hnrnpab, Parp1, Prc1, Aldh1a1, Lgals3, Filip1l, Antxr2, Jade1, Layn, Srsf7, H3c11, H3c15, Tsc22d2, Hspe1, Trib3, Ccne1, Casp12, H2bc7, Prdx6, Nolc1,
Ube2s, Ftl1, Nomo1, Cdca8, Vcan, Anln, Smc2, Arhgef2, Aurka, Hspa5, Ncs1, Cd44, Cdk1, Nrn1, Kdm6b, Palld, Aldoa, Cct7, Hmgb3, Arhgap20, Ltbp1, Spp1, Lamc1, Slc4a7, Atl2,
Fabp5, Idh3a, Fn1, C1qbp, Pgk1, Slc1a5, Fhl2, Txnrd1, Gstm1, H4c12, Slc25a39, H2bc15, Slc7a1, Inhba, Tfrc, Hsp90aa1, Bgn, H2ac10, Srsf2, Fdx1, Alcam, Gnpnat1, Bri3bp, Ccn4, Dhx9,
Hspd1, H2ac13, Sinhcaf, Uck2, Lgalsl, Myo10, Mtap, En1, Eif4a-ps4, Rrm2, Adam22, Prrx1, Ccnb1, Hbegf, Npr3, Calm1, Rangap1, Ptma, Srsf1, Slit2, Paqr3, Stip1, Slc12a2, Hectd2, Oxct1,
Sema5a, Cdsn, Lrrfip1, Slc1a4, Tmem119, Tnfrsf12a, Miga1, Dpysl3, Tomm70a, Bzw2, Abcc1, Thbs1, Prdx4, Ssbp2, Enpp2, Cth, Prkar2b, Ldha, Ppm1g, Slc3a2, Rsl1d1, Ptchd1, Mat2a, Nop56, Fubp1,
Ywhag, Prmt1, Incenp, Btg1, Ero1a, Arl14ep, Cct8, Tagln2, Slc30a4, Ppan, Plk2, Slc29a1, Cct3, Rin1, Pdgfc, Atp5f1b, Mdh2, Csnk1e, Mcm7, Grik2, Chd3, Serpine1, Dbf4, Srm, Hmga1,
Gsta4, Slc25a24, Dkc1, Ptgs2, G6pdx, G3bp1, Got1, Odc1, Mapk6, Tpm4, Gart, Aprt, Oxsr1, Srsf3, Clip1, Slc25a33, Kif11, Tomm20, Kmt5a, Eif2s1, H3c4, Cct5, Cluh, Rcc2, Ruvbl2,
Ran, H1f4, Ybx3, Zfp608, Usp1, Pa2g4, Ddx21, H2ac15, Sms-ps, Atp1b1, Ndrg1, Noc2l, Spag5, Ets2, Marcksl1, Jpt1, Cct2, Tgfb2, Ahcyl, Tuba1a, Mthfd2, Mex3a, Acly, Hk2, Kcna4,
Pdgfrb, Slc2a1, Esd, Mif, Eif5a, Pla2g4a, Mak16, Gpd2, Pde4b, Fdft1, Lpl, Map1b, Fosl1, Ppa1, Tmeff1, Rpa1, Adam12, Manf, H4c8, Sgo2a, Tbc1d31, Cnbp, Tpi1, Itga3
